# CREB1 (DataSet_01_275)

Organism: Homo sapiens
Source: KnockTF
Method: differential expression after knockdown or knockout of a transcription factor or cofactor; direction is not given

Most changed genes, in the source's order (500):
CD163L1, TNFSF4, ATP9A, USP38, NMI, PIMREG, MBOAT7, GABARAP, SCG2, CSTB, PSAT1, TOR3A, ACAD11, RFC3, PRSSL1, ALOX5AP, DNAJB1, PRDX3, ATOX1, ICAM2, PHGDH, SCARNA14, DESI1, EGR1, DYNLRB1,
OAZ2, GPKOW, CD44, IDH3A, NAPRT, MED20, HSPE1, KAT2B, SSBP2, SERBP1, ATP6V1A, GNG11, MCU, WSB2, MBD6, DNM3, RGL1, ANGPT1, CMTM2, BBS12, RCAN1, MPL, KLF2, KLHL24, RRP1B,
ZCCHC9, LOC286135, RNU4ATAC, MRFAP1, PKIA, APOBEC3G, MBNL1, EIF2S1, SLC4A7, AP3M1, SNX27, LDLR, RAB8B, C8orf82, DCTPP1, BRIX1, CD93, GP9, RACK1, TUBA4A, EIF3J, STMN4, KCNK16, ATP6V1B2, EIF2S2,
RSBN1, PHF13, PPP1R16B, FAM131A, PIP4K2A, EVI5L, GPT2, RPUSD4, LPXN, SATB2, TMEM219, ICAM3, RIMS3, SLC33A2, TSC22D1, POLR3B, LOC338758, ABCC4, EXOSC8, HRK, BCAT2, CYB5D2, TMEM9B, STX8, HDDC2,
SLAMF1, TESK1, MT1G, BGN, VPREB3, RAB40C, RABGAP1L, RDH11, DACT3, MPC2, CPS1, PDIA3P1, FUT4, CTSG, ALCAM, TFRC, DLAT, ARID3A, E2F5, RTN4R, PSMD8, S100A6, H2AX, ANKRD46, SARDH,
MYO10, NICN1, CD70, RPL29, TMEM174, FOXO4, TWF2, LUZP1, KBTBD2, KSR1, PHTF2, PIP4P1, MCL1, ZNF395, TGOLN2, FERMT2, LOC400027, ABCB10, MAP6D1, PROS1, MIR155HG, PLA2G4B, FAM3A, ZNF784, PLAUR,
CBX6, CYFIP2, CHCHD10, COX20, RBM38, NIPA2, CTSH, VPS37C, CCDC92, SUSD3, OAZ3, CD96, EIF3F, TMEM237, LOC678655, ITIH2, ZDHHC12, ANXA2P1, FRMD8, TOMM70, MCM10, UCP2, MAL, LOC340094, SLC27A2,
OTUD3, TMEM184B, ATP6V0A2, IGFL2, MST1, UBE2J1, CAPN1, NDUFA6, SPIRE1, HIRIP3, NCOA3, PGM2, MIR33B, FUT1, LOC645332, PPP1R16A, SMARCD2, CHURC1, CORO1C, MT1A, MTPN, SYNPO2L, CCDC6, RFX1, CABLES2,
TPRG1L, SNF8, PRDM4, DOCK10, ACMSD, AOC3, SHD, LYAR, ANXA11, ASB13, STRIP1, MFSD11, TGDS, LOC284648, SNORA5B, KDELR1, POLA1, CLEC12B, USF2, SPRED1, LIPA, CUL5, TOB1, MAPKAPK5, HLA-DPA1,
PBK, PIK3AP1, HCFC1R1, TTR, OR10R2, M6PR, ATP6V1B1, CCT8, CHMP3, COL7A1, ETFB, PHF20, EFEMP1, ST6GAL2, USP14, FBXL17, PAM, STARD4, CCDC81, C2CD5, ERN1, LIN28B, SNORD26, RING1, BBS10,
TMED2, LOC440925, SLC10A6, EMC6, TXNDC12, ZFTRAF1, PIK3CD, RRAGA, CD1A, MRPL28, PKHD1L1, PHYHD1, SHKBP1, PLEKHO1, RB1CC1, LOC100128288, GNAI2, KRT3, CD164, SNORD54, DLX3, EGOT, MRPL52, GLI4, BEND5,
NETO2, ALDH1A2, TNPO3, ART4, RPS28, ABCF2, MBP, MATN1, HNRNPC, IL1B, ZNF669, CCPG1, LGALS3BP, LBP, KLHL22, SNORA3A, BCL2, TNFRSF13B, PGGHG, ADIPOR1, PHLDA2, PHF21B, PHB1, DAGLB, ANXA2,
EREG, GSC, RMDN3, RFLNA, FAM43A, ASAP1, LTB, DNMT1, DNAL4, PER1, CHMP2A, CLCA1, PHLDB1, CARD8, EMP3, NR1H2, VGF, TM7SF2, MICB, PRKRA, SNORD2, ZNF467, MAGED1, NIFK, RIPOR1,
BGLAP, BAHD1, CORO1A, CLCF1, GINS1, METAP2, EXOSC2, NDRG1, LOC100132247, TBC1D19, GOLT1B, CDC42SE2, IFI44, LOC284023, NFYA, SPHK2, MKNK2, PACSIN1, FUS, SNX30, LOC100132111, SNX17, CKAP2, MIR369, EMP1,
USP49, NUCLEOLIN, STK38, MT2A, RAP2A, CSTF2T, NOP2, CNOT9, WDR75, TADA3, VKORC1L1, CCDC117, PRR7, AURKB, MC2R, PPT1, PRR14, NPHS1, HLTF, MUC16, PROM1, ZMPSTE24, GAPVD1, SNORA36A, PRKCA,
ENO3, PTPN12, HDAC8, PIAS4, DEPDC1, EPHA4, KLF6, SNX22, HMGB3, IRF9, XRN2, CIB4, MIR665, TMPRSS12, ANXA1, HACD1, CRYGD, RBM23, NRIP1, GMPR2, HECW2, SERF2, F12, LOC220930, DYM,
NIP7, SRGN, CSPG4, UGT2B10, CDC42BPG, AKAP8, ELL3, EZR, COQ10A, RAB6C, HLA-DOA, STOM, MACROD1, ZBTB35, NEURL1B, LPCAT1, TMEM185B, LGALS7, PNMA8A, IPPK, SELENOO, PSCA, TRIM42, NRL, AARS2,
NMT1, LIN7B, ATP6V1C1, GHDC, CREB3, FAM167A, UAP1, HEBP1, TTC1, MIR191, FCHSD2, ETV3, GNA11, ARF4, TBC1D7, PYM1, TSPAN31, HDGF, BCYRN1, NUDT15, IFT74, GFOD2, FOXF1, THSD4, TSPAN15,
RGS19, LMTK3, REEP5, BEST3, GNG7, LOC151534, PAFAH1B1, TAS1R3, PPARGC1B, LMAN2L, MIR577, ANP32E, ELFN1, ZFP69, RAB21, PLD6, RAB22A, RCAN3, MIR148A, PSMA6, CEP55, SNORD37, NPY, NELL2, ARPC1A,
GPR31, UCK2, HASPIN, SNORA24, IDH2, ATP6V1H, RBM15, ACCS, HSDL2, KRTAP4-4, SEC14L4, MIR148B, B3GNT1, VPS37B, RNF220, INTS5, SBSN, EIF4EBP2, TLR2, LOC401127, ITGA5, PANK4, PEA15, LOC653513, APCS
